Dmd Deficiency mouse GSE1025 sample 920
Mus musculus, Enrichr library Gene Perturbations from GEO

Study: GSE1025
Set type: genes differentially expressed after knockdown, knockout, mutation or overexpression of the named gene
Resource: http://www.ncbi.nlm.nih.gov/geo/

Up-regulated or higher (379):
Ifitm3, Arl6ip5, Cstb, Dag1, Mllt3, Rpl8, Mpeg1, Sod1, Lrp1, Mrpl52, Rhoq, Eno1b, Eif2s3x, Csnk1a1, Mt1, Ctss, Ubl3, Ncbp2as2, Mt2, Cacng1, Lyz2, Psmb7, App, Prkaca, Spp1,
Rpsa-ps10, Rab12, Myog, Ctsd, Ociad1, Aamdc, Cyb5r3, Atp6v1d, Sat1, Lst1, Rps19, Lgals3, Hbb-b1, Ppp1r14b, Msn, Psmd14, Capza1, Col5a1, Cd24a, Rbm38, Lrrc59, Pcolce, Dynll1, Arpc2, BC004004,
Ahnak, Rbbp7, Hba-a1, Hypk, Ndfip1, Prkar1a, Cav3, C1qa, Cyba, Comt, Marchf6, Hcfc1r1, Aamp, Prmt1, Camk2b, Col5a2, Csnk1g2, Nek7, Lmna, Cebpa, Cox6a1, Gorasp2, Ran, Hsp90aa1, Scarb2,
Ctsa, S100a11, Psma4, Sumo3, Tubb2a, Eid1, GM19558, Il10rb, Ankrd2, Tubb5, Nfix, Mgp, Rrad, Gstp1, Emp3, Gm11847, Scx, Hspg2, Myh3, Clptm1, Adam5, Itm2b, Tmod3, Mpp1, Basp1,
Ifi211, Cd9, Col6a2, Rab18, Igf2r, Mrpl51, Plp2, Myl4, Gys1, Ckb, Timm13, Cd63, Chrnb1, Stmp1, Mrpl18, Chd4, Glmp, Psmb3, Reep1, Nisch, Eln, U2af2, H2-Q7, Tuba1c, Phlda3,
Dmpk, Retreg1, Atp6v0c, Nucleolin, Eng, Ddb1, Psmb2, Mknk2, Rpl6, Arl2bp, Mcrip1, Arfgap2, Tmed9, Snrpe, Ctsb, Rpl23a, H2-K1, Mapk6, Rpl13, Kmt5a, Itm2a, Lgals1, Rpl7, Eif4a3, Psmd7,
Tpp1, H2-Aa, Psmb5, Psmd4, Dap, Psmd8, Sec61g, Thbs1, Meg3, Lmo7, Myl12b, Pnrc2, Pptc7, Eif3k, Rps10, Pcbp2, Grn, Eif1b, Txn1, Sem1, S100a10, Pnpla2, Bbln, Fscn1, Serpinb6a,
Rps3a1, Ppia, Tmed3, Scn1b, C1qc, Cdkn1c, Cnn3, Sdhd, Stbd1, Col4a2, Cdkn1a, Epn1, Ctsl, Anxa6, Myl1, Cox17, Tmsb4x, Morf4l1, Col15a1, Tmsb10, Map1lc3a, Glrx3, Plac8, Pabpc1, Lum,
Srsf11, Inppl1, Anxa11, Tnnt2, Rbm3, Rab5if, Fbn1, Brk1, Psmd12, Rnf181, Tsc22d1, Reep5, Cdk2ap1, Psmc6, Hspa9, Serpina3n, Itgb1, Peg3, Gm15772, Myadm, Cd53, Srsf5, Ptma, Lgmn, Hspa5,
Tuba1b, Col4a1, Shisa5, Morf4l2, S100a4, Rpl10, Serpinh1, Lamp1, Npm1, Gm10845, Psap, H2az1, Islr, Txn2, Anxa1, Zfr, Ahcyl1, Tmem176a, Col6a1, Ftl1-ps2, Arpc4, Tmem234, Anxa5, Rack1, Ppib,
Med22, Atp1b3, Crip1, Azin1, Fbp2, Wdr83os, Tubb6, Col6a3, Ccl2, Zfand6, Timp1, Pltp, Grina, Cd74, Rpl18, Mrpl12, Qdpr, H3f3b, Psma6, Actr3, Chrna1, Bak1, Ywhaz, Tuba1a, Atp5c1-ps,
Laptm5, Jund, Hdlbp, S100a13, Bag3, Gatm, Serping1, C1qb, Clic1, Ly6e, Rps11, Hsp90b1, Hif1a, Gnai2, Tmem176b, Copa, Plin2, Dnaaf10, Serp1, Kdelr1, Myh9, Rpl3, Msrb1, Gas6, Plpp1,
Mfap5, Ago2, Eif4a2, Gamt, Arhgdib, Capns1, LOC674800, Lats2, Maged2, Bgn, S100a6, Sgta, Gas1, Rbm17, Akr1b8, Serinc3, Tyrobp, Ugp2, Rpl10a, Ptms, Anxa2, Gabarap, Apoe, Amot, Rad21,
Erh, Cltc, Ccl9, Psma3, Myod1, Tnni1, Snta1, Rin2, Actg1, Hk1, H2-Eb1, Akirin2, Pla2g12a, B2m, Myom2, Cfl1, Tspo, Sqstm1, Ptp4a1, Bud31, Lsp1, Tubb3, Fbln2, Dstn, Rnaset2a,
Angptl2, Flii, Dvl1, Snx3, Gsk3a, Emp1, Postn, Sypl2, Akr1a1, Rps5, Ly6a, Cd99, GM19491, Hp, H2ac6, Hgs, Arhgdia, Mef2d, Acta2, Surf4, H2-D1, Mt3, Mir686, Ankrd1, Myh8,
Lpp, Hmgn1, Cox7b, Col3a1

Down-regulated or lower (221):
Sgcg, Pdcd5, Coq10a, Ldb3, Ndufa3, Gpi1, Ca3, Laptm4a, Dnajb5, Gapdh, Myoz1, Ppp1r3c, Ndufs3, Plac9, Ndufv1, Rps24, Mrps28, Atp5f1a, Pvalb, Rcan1, Kpna1, Slc37a4, Hrc, Fth1, Fhl1,
H19, Cib2, Ndufb9, Pgam2, Oxct1, Phpt1, Mb, Hspa8, Rps28, Col1a1, Rps18-ps6, Rnf11, Rtn2, Hadhb, Cox5b, Sucla2, Abcb4, Rgs5, Rps27rt, Uqcr10, Tmem119, Tradd, Actc1, Ndufs2, Ndufa7,
Casq1, Ccdc6, Ybx1, Uqcrb, Nrap, Acads, Aqp1, Slc25a4, Aldoa, Ivd, Sar1b, Ndufs6, Myom1, Srpra, Rps6, Higd2a, Gpam, Atp5po, Csde1, Cmbl, Amd2, 2900097C17RIK, Tef, Rmnd5a, Smyd1,
Rpl19, Rtn4, Tle5, Rnf10, Polr2m, Rplp0, Cox8b, Sdhb, Aimp2, Pfkm, Park7, Acaa2, Rps17, Sparc, Tcea3, Clip1, Psme4, Zfand5, Sdha, Pkia, Ccng1, Fmod, Rps23, Cox7a1, Actn3,
Rps6ka2, Ogdh, Pdk4, Myl3, Slc25a25, Med27, Atl2, Cacna1s, Calm1, Myl2, Ndufv3, Vdac3, Nr4a1, Tnnc1, Adsl, Rpl41, Ppm1b, Pdhb, Mrps21, Kif1b, Ndufv2, Pgm2, Ndufb5, Fmc1, Tnnt3,
Art3, Cox6c, Atp5pf, Tpi1, Pgk1, Dusp1, Ubc, Atp5f1c, Ltbp4, Phkg1, Micos10, Snrpb, Nipsnap2, Ndufs5, Pdlim3, Ramp1, Scd1, Timp3, Gnas, Suclg1, Dlst, H2af-ps2, Myh7, Acta1, Gm10221,
Fxyd1, Erdr1x, Mapk12, Tpt1, Ppp1cb, Atp5mk, Idh3g, Chchd10, Uqcr11, Myh1, Tnnc2, Sgk1, Vegfa, Cox7a2, Uqcrq, Atp5mj, Eef1a1, Hint1, Cystm1, Fabp3, Bnip3, Idh2, Rps3, Abhd16a, Fh1,
Eno3, Mybph, Rps27a, Nr1d2, Mdh2, Ndufa8, Tff1, Elob, Aco2, Gng5, Nudt4, Sdhc, Ak1, Ubb, Adss1, Ucp3, Hsp90ab1, Atp2a1, Bin1, Cox7c, Zfp106, Ndufs1, Ssr3, Herc1, Atox1,
Ndufb8, Acyp1, Phyh, Rplp1, Ckmt2, Actb, Ndufb2, Tnnt1, Nrep, Oaz1-ps, Gpc1, Pdha1, Ldha, St3gal6, Tpm3, Timm23, Ndufa5, Ryr1, Cox6a2, Phka1, Abcc9
